Organism: Homo sapiens
Source: Harmonizome dataset Tahoe Therapeutics Tahoe 100M Perturbation Atlas
Set type: drug perturbation
Association: gene-drug perturbation associations by differential expression of gene following drug perturbation
Measurement: gene expression by RNA-seq

Increased expression (100):
NLGN1, AREG, FTL, TMSB10, HSP90AA1, TENM3, RPS19, PDE4D, CNRIP1, ERBB4, RPS6, ZSWIM6, ANKRD12, PFN1, RTN4, WWOX, RPL35A, CCSER1, PDGFC, HERC4, RPS21, NFAT5, PRR16, IMMP2L, ERBIN,
CCNL1, RPL9, LUC7L3, RPS23, SMC4, CCDC88A, RPL37A, RPL36, RPLP1, YBX3, SPRED2, NEGR1, EPHA6, NEBL, ZNF292, MARCHF4, RPL28, CRISPLD1, PSMA7, ASCC3, KTN1, PCM1, RPL12, PABPC1, NCEH1,
PPDPF, ATP5F1E, EFNA5, RPS14, DST, TSC22D2, RUNX1, RPS26, EZH2, B2M, DIAPH3, SEMA3C, LRP6, APLP2, FNIP1, OXR1, PALS1, SOS1, TJP1, ATAD2, CSMD1, SDK1, MAP1B, AKAP9, MAP4K4,
EXOC6B, NAALADL2, RSF1, MBNL1, RPL27, ATP5F1B, TTC3, RPL21, EDN1, TRA2A, RPS27, EIF2AK2, RPLP2, EIF5B, UAP1, EXOC4, IGF2BP2, BDP1, ANKRD28, RIMS2, RB1CC1, SNCA, RPS4X, UBXN4, CCN2

Decreased expression (100):
- VIM (vimentin)
- AHNAK (AHNAK nucleoprotein)
- ASPH (aspartate beta-hydroxylase)
- PTMA (prothymosin alpha)
- HSP90B1 (heat shock protein 90 beta family member 1)
- UBC (ubiquitin C)
- RPS27A (ribosomal protein S27a)
- HSPA5 (heat shock protein family A (Hsp70) member 5)
- STARD4 (StAR related lipid transfer domain containing 4)
- MMP12 (matrix metallopeptidase 12)
- NPM1 (nucleophosmin 1)
- EHBP1 (EH domain binding protein 1)
- SEMA3A (semaphorin 3A)
- SERPINB2 (serpin family B member 2)
- NAP1L1 (nucleosome assembly protein 1 like 1)
- MACF1 (microtubule actin crosslinking factor 1)
- HNRNPA2B1 (heterogeneous nuclear ribonucleoprotein A2/B1)
- ACTG1 (actin gamma 1)
- HSP90AB1 (heat shock protein 90 alpha family class B member 1)
- ANXA1 (annexin A1)
- CUBN (cubilin)
- CALR (calreticulin)
- EEF2 (eukaryotic translation elongation factor 2)
- CANX (calnexin)
- DCBLD2 (discoidin, CUB and LCCL domain containing 2)
- PITPNC1 (phosphatidylinositol transfer protein cytoplasmic 1)
- XPOT (exportin for tRNA)
- TMEM41B (transmembrane protein 41B)
- SLC2A3 (solute carrier family 2 member 3)
- BIRC3 (baculoviral IAP repeat containing 3)
- TM4SF1 (transmembrane 4 L six family member 1)
- ARL6IP1 (ARL6 interacting reticulophagy regulator 1)
- HMGA2 (high mobility group AT-hook 2)
- KPNB1 (karyopherin subunit beta 1)
- KDM3A (lysine demethylase 3A)
- CLDN1 (claudin 1)
- S100A6 (S100 calcium binding protein A6)
- ERRFI1 (ERBB receptor feedback inhibitor 1)
- JMJD1C (jumonji domain containing 1C)
- ENO1 (enolase 1)
- SLC38A1 (solute carrier family 38 member 1)
- AKAP12 (A-kinase anchoring protein 12)
- SPDYA (speedy/RINGO cell cycle regulator family member A)
- MGAT4C (MGAT4 family member C)
- RAD21 (RAD21 cohesin complex component)
- LOC112694756 (uncharaterized LOC112694756)
- SERBP1 (SERPINE1 mRNA binding protein 1)
- HNRNPU (heterogeneous nuclear ribonucleoprotein U)
- ZNF217 (zinc finger protein 217)
- HSPA8 (heat shock protein family A (Hsp70) member 8)
- EEF1A1 (eukaryotic translation elongation factor 1 alpha 1)
- TPM4 (tropomyosin 4)
- HSPA4 (heat shock protein family A (Hsp70) member 4)
- SPATS2 (spermatogenesis associated serine rich 2)
- PTGES3 (prostaglandin E synthase 3)
- ZNF804A (zinc finger protein 804A)
- FGFR1 (fibroblast growth factor receptor 1)
- SMURF2 (SMAD specific E3 ubiquitin protein ligase 2)
- HSPA9 (heat shock protein family A (Hsp70) member 9)
- CXADR (CXADR cell adhesion molecule)
- CCT8 (chaperonin containing TCP1 subunit 8)
- SQSTM1 (sequestosome 1)
- PDIA3 (protein disulfide isomerase family A member 3)
- BLTP2 (bridge-like lipid transfer protein family member 2)
- RPL4 (ribosomal protein L4)
- TFPI (tissue factor pathway inhibitor)
- BCHE (butyrylcholinesterase)
- RASAL2 (RAS protein activator like 2)
- PDIA4 (protein disulfide isomerase family A member 4)
- TMEM123 (transmembrane protein 123)
- NDUFV2 (NADH:ubiquinone oxidoreductase core subunit V2)
- EGLN1 (egl-9 family hypoxia inducible factor 1)
- DDX5 (DEAD-box helicase 5)
- ITGB1 (integrin subunit beta 1)
- NHSL1 (NHS like 1)
- MARS1 (methionyl-tRNA synthetase 1)
- RSL1D1 (ribosomal L1 domain containing 1)
- ARB2A (ARB2 cotranscriptional regulator A)
- TPM3 (tropomyosin 3)
- PREPL (prolyl endopeptidase like)
- RAB1A (RAB1A, member RAS oncogene family)
- DNAJC5 (DnaJ heat shock protein family (Hsp40) member C5)
- NAV3 (neuron navigator 3)
- PJA2 (praja ring finger ubiquitin ligase 2)
- HNRNPAB (heterogeneous nuclear ribonucleoprotein A/B)
- NARS1 (asparaginyl-tRNA synthetase 1)
- SET (SET nuclear proto-oncogene)
- HDGF (heparin binding growth factor)
- CCT5 (chaperonin containing TCP1 subunit 5)
- SLC38A2 (solute carrier family 38 member 2)
- HSPD1 (heat shock protein family D (Hsp60) member 1)
- GNB1 (G protein subunit beta 1)
- AARS1 (alanyl-tRNA synthetase 1)
- DIP2B (DIP2 acetate--CoA ligase B (putative))
- PCBP2 (poly(rC) binding protein 2)
- CAP1 (cyclase associated actin cytoskeleton regulatory protein 1)
- TPT1 (tumor protein, translationally-controlled 1)
- CHD4 (chromodomain helicase DNA binding protein 4)
- LDHA (lactate dehydrogenase A)
- NR5A2 (nuclear receptor subfamily 5 group A member 2)

Gene list: Clotrimazole_A-427
Clotrimazole perturbation in A-427 cell line (Tahoe Therapeutics)
